BRD-K90736603
Homo sapiens, Harmonizome dataset LINCS L1000 CMAP Chemical Perturbation Consensus Signatures

Set type: small molecule perturbation
Association: gene-small molecule associations by differential expression of gene following small molecule perturbation
Measurement: gene expression by L1000 assay

Increased expression (305):
SORL1, GYPE, SBNO1, TCEAL4, ACHE, DIRAS3, ICAM4, GYPA, ARHGAP22, OTOR, SHROOM2, WSCD1, NINJ2, AHSP, CSPG4, GRIA4, CLPB, SNPH, BTBD7, HCRT, BPGM, LUZP1, MYH15, S1PR2, SIX5,
FAM110B, ESM1, SLC18A3, ZNF34, TAS2R9, SLC4A1, MAP2K5, ABCB9, BRAP, SSTR5, SLFN12, TACR1, ZPR1, PPP2R2B, PTTG1, GFI1B, SEMA3D, LXN, PLAG1, PURA, EPB42, REEP5, CRTAC1, ATP11A, ZNF155,
ZBTB7C, PHTF1, NDRG1, NTN3, CDK12, TOPORS, ART4, ACSS3, SLITRK3, RABIF, TXK, VPREB1, ZDHHC3, PIPOX, ARHGAP21, STK17A, THOC1, LRRN3, CHCHD7, SLC22A17, ARHGEF26, PCYOX1, TSPO2, PGK2, DEPP1,
UBAP1, CADM4, LAT2, SLC7A2, EXTL1, NEU2, UNC13B, KLK3, IRGC, NLGN4Y, CDS2, HBD, EXOC2, CRYBB3, TSLIG3A, KCNG2, TUBBP5, ALAS2, TEK, HES2, POMT1, PRMT2IP, RABGGTA, POU3F4, ZNF254,
NKX2-1, FAXDC2, TAF13, ANKRD55, CCNB2, NIN, CCDC106, C2orf42, GPR37L1, SAP30L, H2BC11, TTC39A, HBQ1, ARFGEF1, SOX2, MAPK8IP1, TONSL, OPA3, TSPAN12, PCDHGC3, ZNF468, GID4, TMCC2, ZNF576, ZC3H14,
SUSD6, CAVIN2, BCAT2, SERGEF, LOC283683, DNMT3B, FOXE1, ETV2, GPR32, CANT1, AAMDC, PEBP1, DBP, SAYSD1, ARHGAP35, EHD3, RNPS1, NIPAL3, ABCB11, BRDT, CEP104, CUL2, NKX2-8, STK3, RDH14,
TP53BP1, ABHD14A, CD7, CRYGD, KCNS3, INPP4A, VPS8, PRKN, TRIM23, EXOSC1, RBPMS, DGKI, ACSL6, CSPG5, FBXO21, CISH, ZNF222, FLT4, FGF8, MTF2, TMEM9B, ZNF813, TMEM115, MYL1, SPATA6,
HCN2, MTMR10, DBR1, SLC6A1, CDH16, KCNIP1, SAE1, CCN3, AUNIP, PPP1R37, RP2, PPP2R5E, POLR3B, NFRKB, NACA2, KRT15, NYX, CBARP, RBM22, TRIM8, ZNF442, MIA2, USP19, GRN, BEX3,
CTAG2, TIMM22, RFXAP, AKAP4, MBIP, CA5A, PINLYP, EDIL3, ELOA, TNFRSF10C, ATOX1, MPHOSPH10, PTPN1, XCR1, POLR3F, SHH, GPR45, HERC1, LPIN2, DLGAP5, GPD1L, ZNF140, FAM30A, GPR25, S100B,
ZNF473, ZNF45, SLC35F5, GM2A, LAMP3, YARS2, CDH15, CHST7, SRPRB, NUDT15, ARMC8, NXPE3, CIT, GTF2E2, SCN9A, PCF11, RHD, HOXC10, ASMTL, TOR1A, SHCBP1, GABRA3, STEAP1B, PRKAA2, TEX13A,
CEP70, IFT140, ABHD2, TENM4, RNGTT, GLRX5, CTSW, ASTN2, BAG5, LYPD1, ST6GAL1, IGLL1, SLC14A1, TSKS, CLINT1, ITGA1, ZNF460, TMCO1, TBCC, TNFRSF10D, CHRNA4, MARK1, MAG, ADRA1B, OLIG2,
EI24, SMIM7, MAST4, KRT3, APC2, LIFR, KLF12, VPS41, KEL, SERINC3, KANSL1L, PREPL, DNM1L, PVR, QTMAN, SLC35D1, SETD3, HOXD12, CPSF6, ACP3, ASAP2, BMP6, CT62, CD9, LPCAT1,
FAM120C, SPRY4, FN3K, FBXO7, FBXO34

Decreased expression (247):
NIT1, PTPRO, ADAMTSL4, EOLA2-DT, SLC7A7, GPR12, NCF2, HOXA2, EBNA1BP2, SLC5A7, ZNF652, DENND6B, NCK2, MAGEA3, LYVE1, RTL8A, CTLA4, TPK1, SLCO4A1, PFDN2, FAT1, HRH3, CEBPB, PCNP, PBX1,
B4GALNT1, SDHC, IFNA21, APOD, IFNA14, HS2ST1, MC4R, MPC2, FMOD, FPR3, CYB5B, PPP1R3A, SIRPA, LAIR1, RUBCNL, SLC11A1, REV3L, SEC24B, EMILIN2, CCDC30, GRPR, RIPOR1, TMEM208, FGB, HPGD,
MARCHF1, SLC25A24, SMO, CCDC177, UGP2, BICC1, DCTD, PRDM13, IFNA17, SAV1, EGLN3, SEMA3C, NAA11, MCTS1, VSIG4, RORC, PTPN18, CNTN5, PAN2, TM4SF4, ATXN8OS, CA6, PMM2, CFD, MMP19,
KIR2DS4, HAND2-AS1, UBE2E3, EREG, CDK20, ARRB2, LBR, POLE2, DCHS2, MYRF, FCRL2, COPZ1, CACNG1, SDHB, TAGLN2, NUP62CL, CALU, UFC1, ABCC1, RPL13P5, TRIM14, MYB, PTAFR, TMEM134, KRT19,
PDLIM5, TPBG, IFNA4, MAGEA12, CASP8, EPB41L1, ADAT1, COASY, ARHGAP45, COX6A2, LRFN4, DEF8, REL, ARSF, AP3S1, MS4A6A, IFNA7, GLRX, CHST4, PDGFC, TMC5, HTR1D, GRIN2C, PRELID3B, FAM153A,
TWIST1, RANBP1, ROPN1B, TAB2, MCM3AP-AS1, SPINT3, RPS2, AGFG2, GCNT3, TLR2, PKP2, RPL10, GPSM3, PCDHGB5, FADS1, PPID, CLDN15, NDUFS1, GABBR1, NELFCD, GRP, IRS1, CST5, ACVR2B-AS1, SPIN2A,
MFSD6, DAP, TUBA3D, MUS81, QSER1, CD209, RASA4, NCKAP1L, NPY5R, JPT2, RPS8, PPP4C, PPP1R17, PTPRC, SFMBT1, OR5I1, FAM20B, LINC01260, ESR2, ITGAM, AP1AR, ADAMTS3, ABCA4, MAGEA10, RARRES1,
MSR1, FCGR2B, DAPK1, ARPP19, KIR2DL1, FCMR, DIP2A, OR7C2, PCDHB1, IFNGR2, ADCY2, ZBTB24, LSM14B, NFE2L3, ELSPBP1, CAMKV, MYDGF, GNG4, ADAM8, PAK2, DUSP12, HIPK2, UBE2I, TTN, GPR161,
TFAP4, KIAA0753, TMEM63A, CA3, CTNNA3, TBXAS1, PREP, SLC16A10, CST1, NUDC, CST2, CLK2, DNAJC10, ANKRD28, SKAP1, SLC16A1, GSTA3, TGFBI, CLIC4, STAT2, PPCS, RAN, NXPH3, MS4A4A, CYB5R4,
CHKB, SERPINA1, CORO2A, CCKAR, GJA1, KCNE2, POTEKP, GTF2A2, FCGR2A, COL15A1, GRM2, PLAGL1, N4BP2L1, GREB1L, KRTAP5-8, GDF9, SLCO2B1, DNAAF1, PCNX2, TMEFF1, PHB1, DPEP1
